Organism: Homo sapiens
Source: Enrichr library LINCS L1000 Chem Pert Consensus Sigs
Set type: genes differentially expressed after treatment with a drug or compound
Resource: https://maayanlab.cloud/sigcom-lincs/#/Download

Up-regulated or higher (247):
AACS, ACACA, ACAT2, ACLY, ACOX2, ADAMTS1, ADIRF, AGR2, AGTR1, AHNAK2, AK4, AKR1A1, AKR1C1, AKR1C2, AKR1C3, ALDH1A1, ALDH2, ALDOC, AMACR, AMIGO2, ANK2, ANXA4, APOD, ARMCX1, ASAH1,
ASPH, ASS1, ATP2A3, ATP9A, AZGP1, BAZ2B, CALD1, CAPN1, CAT, CCL19, CCNG2, CD52, CD99, CDC20, CDC25B, CEACAM5, CEACAM6, CHRDL1, CLCA2, CLIC4, COBLL1, COL16A1, COL21A1, COMP, COXFA4L2,
CPA3, CRIP1, CRYBG1, CST1, CST3, CSTA, CYB5A, CYP1B1, CYP27B1, CYP51A1, DBI, DCN, DDIT3, DDIT4, DEPTOR, DHCR24, DHCR7, DPYSL2, DRAM1, DUSP4, EBP, ECH1, ECM1, EDEM1, EIF1AY,
ELOVL1, ELOVL6, ERBB3, ERG28, ETNK1, F5, FADS1, FADS2, FASN, FBN2, FDFT1, FDPS, FEZ1, FHL1, FLRT3, FXYD3, G0S2, G6PD, GABRE, GAS1, GCHFR, GLRX, GM2A, GNG11, GNPDA1,
GPNMB, GPR137B, GPX2, GSTA4, GSTK1, GULP1, HBB, HMGCR, HMGCS1, HOOK2, HPGD, HSD11B1, HSD17B12, HSD17B7, IDH1, IDI1, IFITM1, IGFBP2, IGFBP6, INHBA, INSIG1, INSIG2, IRF9, ITGBL1, KCNJ15,
KDM5D, KRT14, KRT15, LAMA3, LDLR, LDOC1, LEPR, LGALS3BP, LGR4, LIPA, LIPG, LPAR6, LPIN1, LSS, LXN, LY96, MAGED1, MAGED2, MANBA, MFAP5, MID1IP1, MLPH, MME, MPDZ, MSMO1,
MUC5B, MVD, NEU1, NQO1, NR1H3, NSDHL, NTRK2, NUPR1, ORAI3, PCOLCE2, PCTP, PCYT2, PDE4DIP, PGD, PHYH, PIR, PKD2, PLCB1, PNPLA3, PRKD1, PROCR, PSAP, PTGIS, PYCARD, QPRT,
RAB33A, RAP1GAP, RCBTB2, RDH11, RHOQ, ROBO1, RPS4Y1, S100A14, S100A8, SC5D, SCD, SCGB1D2, SCGB2A1, SCGB2A2, SCML1, SCNN1A, SEL1L3, SERPINA1, SERPINE2, SFRP1, SFRP4, SGK1, SH3BGRL, SLC12A2, SLC12A8,
SLC1A1, SLC1A4, SLC25A1, SLC25A13, SLC2A6, SLC67A1, SLC7A7, SLCO4C1, SORL1, SPP1, SQLE, SREBF2, SSBP2, STN1, STXBP1, TECR, TFF3, TFPI, THBS2, TIMP1, TKT, TLE5, TM7SF2, TMEM135, TMEM267,
TMEM47, TMEM97, TMX4, TPM2, TRAPPC6A, TRIB3, TRIM16, TRIM2, TRIM22, TRIM29, TSC22D3, TSPAN8, UBA7, UGT2B28, VDAC1, VLDLR, WASF1, WASHC3, WFDC2, YPEL5, ZNF586, ZSCAN18

Down-regulated or lower (248):
A2M, ABCA1, ABCG1, ADAM19, AGPAT5, APOBEC3B, AQP4, ARAP2, ARHGAP29, ARHGDIB, ATAD2, AURKA, AZIN1, BOP1, BRD2, BRD4, BTG3, BUB1, BYSL, CA2, CADM1, CASP10, CAV1, CAVIN1, CCDC47,
CCDC86, CCN1, CCNA2, CCNB1, CCNB2, CCT6A, CCT8, CD4, CD93, CDC25A, CENPA, CEP55, CFAP298, CHEK2, CHI3L2, CHL1, CIT, CLCA1, CLTB, CNN3, COL2A1, CPVL, CSE1L, CXADR, CXCL13,
CXCL14, CXCL8, CYCS, DDX21, DHRS11, DIO2, DIRAS3, DLC1, DNAJC9, DNASE1L3, DNTTIP2, DONSON, DPH2, DVL1, EAPP, EED, EFNB2, EGR1, EIF1AX, EIF3B, EIF4A3, EIF5B, ELOA, ELOC, EMP1,
EPCAM, EPHA2, EPHB2, ERBIN, EXOSC5, FABP5, FAF1, FAM107A, FBLN5, FOSB, FOSL1, FPR3, FYB1, GABPB1, GADD45B, GAL, GATAD2A, GBP1, GFOD1, GLIPR1, GPRC5A, GSPT1, GUCA2A, HGH1, HIGD1A,
HLA-DQA1, HLTF, HOMER1, HRH1, HSP90AB1, HSPD1, ID1, IDH3A, IER5, IGFBP1, IGSF3, IKZF1, ING2, IRF1, KCTD5, KIF14, KIF20A, KIF5B, KLF10, KLF4, KLF9, KPNA2, KPNA4, LAPTM4B, LIF,
LOXL2, LPL, LRRC59, LYN, LYPD1, MALT1, MAP4K4, MAST2, MBP, MCM10, ME2, MFHAS1, MICAL2, MICALL1, MIS18A, MMP3, MRPS16, MRPS2, MRTO4, MS4A12, MT1E, MT1H, MT1M, MYBL1, MYBL2,
MYCBP, NAA15, NCAM1, NCAPG2, NCAPH, NEDD9, NFATC3, NLRP2, NOLC1, NOP16, NUP155, ODC1, OLFML2A, OXTR, PAEP, PAICS, PBK, PDE9A, PDP1, PHACTR2, PICALM, PLA2G2A, PLK1, PLK2, PNO1,
PODXL, POLD1, POLE3, POLR1E, PPIF, PPP2CB, PRAME, PRIM1, PRIM2, PRKCB, PRKDC, PSMD12, PTP4A1, PWP2, RAB11FIP1, RASIP1, RCAN1, RFC2, RFC5, RGCC, RGS10, RGS2, RHOF, RNASE6, RND3,
RNF138, RRS1, RUBCNL, RUVBL2, SCYL2, SDC2, SERPINE1, SIK1, SLC16A1, SLC25A24, SLC26A2, SLC26A3, SMAD1, SPDL1, SPINK2, SRM, SRSF7, SSRP1, TAL1, TATDN2, TBC1D1, TENT5A, TEX10, TEX2, TGFB2,
TMEM158, TMEM70, TMX2, TNFRSF12A, TOB1, TPX2, TRIP13, TSPYL5, TSR1, TUBB2A, UBA2, UBA6, UBE2S, UCHL5, USP13, USP7, YES1, YME1L1, YRDC, YTHDF1, ZG16, ZNF592, ZWILCH

Gene set: SA-1921456
